# LJP006 MCF7 24H-PD-0325901-3.33

Organism: Homo sapiens
Source: Enrichr library LINCS L1000 Chem Pert
Set type: genes differentially expressed after treatment with a drug or compound
Resource: https://clue.io/

Up-regulated or higher (35):
- BEX1 (brain expressed X-linked 1)
- CDKN1C (cyclin dependent kinase inhibitor 1C)
- CHN1 (chimerin 1)
- CPB1 (carboxypeptidase B1)
- CSTA (cystatin A)
- DDIT4 (DNA damage inducible transcript 4)
- ELF5 (E74 like ETS transcription factor 5)
- EVL (Enah/Vasp-like)
- GABRP (gamma-aminobutyric acid type A receptor subunit pi)
- GATA2 (GATA binding protein 2)
- GPER1 (G protein-coupled estrogen receptor 1)
- KRT5 (keratin 5)
- LTF (lactotransferrin)
- MAFB (MAF bZIP transcription factor B)
- MARCKSL1 (MARCKS like 1)
- MINDY1 (MINDY lysine 48 deubiquitinase 1)
- MVP (major vault protein)
- NHERF1 (NHERF family PDZ scaffold protein 1)
- NREP (neuronal regeneration related protein)
- NUPR1 (nuclear protein 1, transcriptional regulator)
- PAN2 (poly(A) specific ribonuclease subunit PAN2)
- PDZK1IP1 (PDZK1 interacting protein 1)
- SELENBP1 (selenium binding protein 1)
- SFRP1 (secreted frizzled related protein 1)
- SLC34A2 (solute carrier family 34 member 2)
- SLC6A14 (solute carrier family 6 member 14)
- SOCS2 (suppressor of cytokine signaling 2)
- SOX4 (SRY-box transcription factor 4)
- TACSTD2 (tumor associated calcium signal transducer 2)
- TBL1X (transducin beta like 1 X-linked)
- TMT1A (thiol methyltransferase 1A)
- VAT1 (vesicle amine transport 1)
- VAV3 (vav guanine nucleotide exchange factor 3)
- VTCN1 (V-set domain containing T cell activation inhibitor 1)
- WFDC2 (WAP four-disulfide core domain 2)

Down-regulated or lower (55):
- ADORA2B (adenosine A2b receptor)
- ALDH1A3 (aldehyde dehydrogenase 1 family member A3)
- ANXA1 (annexin A1)
- CCN2 (cellular communication network factor 2)
- CCND1 (cyclin D1)
- CCND2 (cyclin D2)
- CD200 (CD200 molecule)
- CDC25A (cell division cycle 25A)
- CDH17 (cadherin 17)
- CILP (cartilage intermediate layer protein)
- CYP3A5 (cytochrome P450 family 3 subfamily A member 5)
- DUSP4 (dual specificity phosphatase 4)
- EGR2 (early growth response 2)
- EGR3 (early growth response 3)
- EPB41L2 (erythrocyte membrane protein band 4.1 like 2)
- F2RL1 (F2R like trypsin receptor 1)
- FABP1 (fatty acid binding protein 1)
- FABP4 (fatty acid binding protein 4)
- FABP5 (fatty acid binding protein 5)
- FHL1 (four and a half LIM domains 1)
- GEM (GTP binding protein overexpressed in skeletal muscle)
- GNAI1 (G protein subunit alpha i1)
- GOLM1 (golgi membrane protein 1)
- HMGA2 (high mobility group AT-hook 2)
- INPP4B (inositol polyphosphate-4-phosphatase type II B)
- ITGB5 (integrin subunit beta 5)
- LGALS4 (galectin 4)
- LIF (LIF interleukin 6 family cytokine)
- LOXL1 (lysyl oxidase like 1)
- MDFIC (MyoD family inhibitor domain containing)
- MMP9 (matrix metallopeptidase 9)
- NKX2-2 (NK2 homeobox 2)
- NT5E (5'-nucleotidase ecto)
- PCDH9 (protocadherin 9)
- PCSK1 (proprotein convertase subtilisin/kexin type 1)
- PFKFB3 (6-phosphofructo-2-kinase/fructose-2,6-biphosphatase 3)
- PNMA2 (PNMA family member 2)
- POLE2 (DNA polymerase epsilon 2, accessory subunit)
- PPARG (peroxisome proliferator activated receptor gamma)
- PRSS23 (serine protease 23)
- PYGL (glycogen phosphorylase L)
- SCCPDH (saccharopine dehydrogenase (putative))
- SERPINE2 (serpin family E member 2)
- SLC26A2 (solute carrier family 26 member 2)
- SPINK1 (serine peptidase inhibitor Kazal type 1)
- SPON1 (spondin 1)
- SPRY2 (sprouty RTK signaling antagonist 2)
- SRGN (serglycin)
- STAT3 (signal transducer and activator of transcription 3)
- TFF3 (trefoil factor 3)
- THBS4 (thrombospondin 4)
- TIAM1 (TIAM Rac1 associated GEF 1)
- TLCD3A (TLC domain containing 3A)
- TLR4 (toll like receptor 4)
- TSPAN13 (tetraspanin 13)
